TCF4 DELETION MOUSE GSE12505 CREEDSID GENE 2866 DOWN
Mus musculus (genes given as human orthologs), ChEA3 benchmark signatures

Content: genes that go down after a single transcription factor is knocked out, knocked down or overexpressed (GEO study)

Genes (90):
- ABRACL (ABRA C-terminal like)
- AHSP (alpha hemoglobin stabilizing protein)
- ATP5PB (ATP synthase peripheral stalk-membrane subunit b)
- ATP6AP2 (ATPase H+ transporting accessory protein 2)
- CAT (catalase)
- CD74 (CD74 molecule)
- CFL1 (cofilin 1)
- CLEC10A (C-type lectin domain containing 10A)
- CORO1A (coronin 1A)
- COX4I1 (cytochrome c oxidase subunit 4I1)
- CSF1R (colony stimulating factor 1 receptor)
- CTNNBL1 (catenin beta like 1)
- CTSH (cathepsin H)
- CTSL (cathepsin L)
- CTSS (cathepsin S)
- CXCR3 (C-X-C motif chemokine receptor 3)
- DGKZ (diacylglycerol kinase zeta)
- DNTT (DNA nucleotidylexotransferase)
- EEF1A1 (eukaryotic translation elongation factor 1 alpha 1)
- ERO1A (endoplasmic reticulum oxidoreductase 1 alpha)
- FAM32A (family with sequence similarity 32 member A)
- GPX1 (glutathione peroxidase 1)
- GRINA (glutamate ionotropic receptor NMDA type subunit associated protein 1)
- GRN (granulin precursor)
- HINT1 (histidine triad nucleotide binding protein 1)
- HMGN1 (high mobility group nucleosome binding domain 1)
- JPT1 (Jupiter microtubule associated homolog 1)
- LAMTOR1 (late endosomal/lysosomal adaptor, MAPK and MTOR activator 1)
- LDHB (lactate dehydrogenase B)
- LGALS1 (galectin 1)
- LY86 (lymphocyte antigen 86)
- MACROH2A1 (macroH2A.1 histone)
- MPEG1 (macrophage expressed 1)
- MZB1 (marginal zone B and B1 cell specific protein)
- NDUFA13 (NADH:ubiquinone oxidoreductase subunit A13)
- NDUFA5 (NADH:ubiquinone oxidoreductase subunit A5)
- NDUFV2 (NADH:ubiquinone oxidoreductase core subunit V2)
- NDUFV3 (NADH:ubiquinone oxidoreductase subunit V3)
- NPC2 (NPC intracellular cholesterol transporter 2)
- OAZ1 (ornithine decarboxylase antizyme 1)
- PEBP1 (phosphatidylethanolamine binding protein 1)
- PPP2R1A (protein phosphatase 2 scaffold subunit Aalpha)
- PQBP1 (polyglutamine binding protein 1)
- PRDX1 (peroxiredoxin 1)
- PRPF19 (pre-mRNA processing factor 19)
- PSAP (prosaposin)
- PSMA6 (proteasome 20S subunit alpha 6)
- REEP5 (receptor accessory protein 5)
- RNASE6 (ribonuclease A family member 6)
- RPL10 (ribosomal protein L10)
- RPL13 (ribosomal protein L13)
- RPL13A (ribosomal protein L13a)
- RPL14 (ribosomal protein L14)
- RPL17 (ribosomal protein L17)
- RPL19 (ribosomal protein L19)
- RPL23 (ribosomal protein L23)
- RPL28 (ribosomal protein L28)
- RPL3 (ribosomal protein L3)
- RPL36 (ribosomal protein L36)
- RPL38 (ribosomal protein L38)
- RPL5 (ribosomal protein L5)
- RPL9 (ribosomal protein L9)
- RPLP0 (ribosomal protein lateral stalk subunit P0)
- RPS11 (ribosomal protein S11)
- RPS13 (ribosomal protein S13)
- RPS14 (ribosomal protein S14)
- RPS2 (ribosomal protein S2)
- RPS20 (ribosomal protein S20)
- RPS27A (ribosomal protein S27a)
- RPS28 (ribosomal protein S28)
- RPS29 (ribosomal protein S29)
- RPS3 (ribosomal protein S3)
- RPS4X (ribosomal protein S4 X-linked)
- RPSA (ribosomal protein SA)
- SCPEP1 (serine carboxypeptidase 1)
- SEC61B (SEC61 translocon subunit beta)
- SELENOW (selenoprotein W)
- SLC4A1 (solute carrier family 4 member 1 (Diego blood group))
- SMIM5 (small integral membrane protein 5)
- ST8SIA4 (ST8 alpha-N-acetyl-neuraminide alpha-2,8-sialyltransferase 4)
- TMSB10 (thymosin beta 10)
- TMSB4X (thymosin beta 4 X-linked)
- TPT1 (tumor protein, translationally-controlled 1)
- TUBA1B (tubulin alpha 1b)
- TYROBP (transmembrane immune signaling adaptor TYROBP)
- UBA52 (ubiquitin A-52 residue ribosomal protein fusion product 1)
- UBC (ubiquitin C)
- UQCRB (ubiquinol-cytochrome c reductase binding protein)
- XBP1 (X-box binding protein 1)
- ZDHHC14 (zDHHC palmitoyltransferase 14)
